# Cirazoline

Organism: Homo sapiens
Source: Enrichr library LINCS L1000 Chem Pert Consensus Sigs
Set type: genes differentially expressed after treatment with a drug or compound
Resource: https://maayanlab.cloud/sigcom-lincs/#/Download

Up-regulated or higher (247):
ABCC4, ABCG1, ACD, ACVR1B, ADA2, ADD3, AGTR1, AKR1C1, AKR1C2, AKR1C3, AKR7A2, AMACR, ANGPT1, ANPEP, ANXA1, ANXA4, AP2A2, APOC1, APOD, AQP1, ARID4B, ASB13, AUTS2, BCAM, BGN,
BIK, C2CD2, CAPG, CBLB, CBR3, CCDC81, CCNE2, CD74, CD9, CDC45, CDH1, CDH11, CDK4, CEACAM6, CEP70, CHEK1, CHN2, CLC, CLCA2, COL10A1, COL11A1, COL1A2, COL3A1, COL4A1, COLEC12,
COMT, CPB1, CRYBG1, CSRP1, CST1, CSTA, CTNND1, CTSG, CTSO, CTSZ, CXCL14, CYBRD1, CYP26A1, DAAM2, DEPTOR, DHCR24, DLK1, DLX2, DNAJC6, DNMT3B, DPYSL3, DTX4, DYNC1I1, EEF1E1, EFHD1,
EFNA1, EIF4G3, ENG, EPCAM, ERBB4, ERBIN, EREG, ESRP1, EXPH5, EZR, FGFR3, FKBP10, FLI1, FLT3, FTO, FXYD3, G3BP1, G6PD, GALC, GALNT7, GASK1B, GJA1, GMNN, GPD2, GSTP1,
GTPBP8, HACD2, HAT1, HIC2, HIP1, HLA-B, HMGB3, HOXC10, ICAM3, IFITM1, IGLL1, IKZF1, IL1R1, IMPA2, IPO13, IRX5, ITGAV, JARID2, KAZN, KCNS3, KIAA0930, KIF16B, KIT, KLF13, KRT18,
KRT19, KRT20, LAGE3, LAMC1, LAPTM4B, LEPR, LIMCH1, LMNB1, LPAR1, LRP2, LY96, MAGEA3, MAGEA6, MAP7, MAPKAPK5, MBP, MCCC2, MCM6, MCUR1, MFAP2, MLLT3, MN1, MRPL40, MSMB, MTCL1,
MUC4, MYB, MYH10, MYLIP, NAV3, NID1, NLK, NNMT, NPRL2, NTRK2, NTS, NUP160, NUSAP1, OLR1, P3H2, PAK1IP1, PCMTD2, PCOLCE, PDGFC, PDGFD, PDGFRL, PDP1, PELI1, PFKFB3, PHKA1,
PIP, PIP4K2B, PKP4, PLAAT4, PLLP, PRODH, PTHLH, QDPR, RAB40B, REEP5, RGCC, RGS5, RHOBTB1, RIN2, RNASET2, RPS4Y1, RUNX1, S100A6, S100A8, S100A9, SC5D, SCUBE2, SELENOP, SGK1, SLC14A1,
SLC1A1, SLC22A4, SLC22A5, SLC27A2, SLC3A1, SLC46A3, SMYD3, SNTB1, SORL1, SPAG6, SPARC, SPINK2, SPOCK1, SPRED2, SRGN, SUMO3, TACSTD2, TBL1XR1, TFAP2C, TGFB1, THBS2, THYN1, TLR4, TM4SF1, TMPRSS2,
TNFSF10, TNS3, TOX3, TPM2, TPST2, TRAF5, TSPO, TXNDC9, UNC13B, UQCRB, VBP1, VCAM1, VPREB1, XPO7, YME1L1, ZBTB18, ZCCHC14, ZNF217, ZNF331, ZNF512B, ZNF589, ZSCAN31

Down-regulated or lower (242):
ABAT, ABL1, ACOT9, ACTA1, ACTC1, ADAMTS5, ADH1B, AKAP12, ALB, ALDH1A2, ANK2, ANO1, ANXA5, AOX1, AP1S2, ARG1, ARHGAP29, ARPP19, ASNS, ASS1, ATP11B, ATP6V1D, BCHE, BLNK, CA12,
CACNA1A, CANT1, CAV1, CCL20, CCN1, CCR2, CD8A, CDC42SE1, CDKN1A, CDKN2C, CDO1, CDSN, CEACAM1, CELF1, CHGA, CHI3L1, CHRDL1, CLDN3, CLDN4, CNN3, CRABP2, CRCT1, CREG1, CRK, CXCL12,
CYP2C8, DDIT4, DEFB4A, DES, DMD, DPP6, DSC2, DUSP3, DUSP5, EGFL6, EIF5, ELF5, ELOVL2, EMP1, ENPP1, EPB41L3, ERGIC2, F3, FBXW7, FGL1, FHL2, FLG, FMOD, FRZB, FXYD6,
GAL, GATM, GC, GDF15, GIMAP5, GLRX, GNAS, GOLM1, GPM6B, GPR161, GSPT1, HACD3, HAL, HILPDA, HMGCS1, HOMER1, IER3, IFI44L, IFIT3, IGF1, IL32, INHBE, KCNG1, KLF6, KLK5,
KLK7, KLK8, KRT1, KRT16, KRT7, KRT81, L1CAM, LIF, LIPG, LMO3, LPP, LRRN3, MAFG, MAMLD1, MAN1A1, MAOB, MFAP4, MID1, MKNK2, MLXIP, MRPS16, MSX1, MXI1, MYO1B, NAP1L3,
NCAM1, NCK1, NELL2, NFATC3, NGLY1, NOTCH1, NPTN, NR3C1, OAS1, OLFM1, OPHN1, P2RY14, P4HB, PAGE4, PAK3, PALLD, PCOLCE2, PCSK1N, PDE8B, PDLIM3, PDZRN3, PEG10, PEG3, PELO, PGAM1,
PGF, PHLDA1, PI3, PID1, PITX1, PLCB3, PLIN2, PLN, PLXNA2, PPIB, PRKCA, PRSS3, PRUNE2, PSAP, PSMD2, PTGER3, PTN, RAMP1, RBP4, RBPJ, RDH11, REEP1, RELN, RGS10, RGS2,
RORA, RRAGC, RRAGD, RRAS2, RUFY2, S100A2, S100P, SAMD4A, SCG2, SCG5, SCRG1, SEC24C, SEC61B, SEC62, SERPINA5, SERPINB2, SERPINB4, SERPINB5, SERPINB7, SFRP1, SLC24A3, SLC35A3, SLC38A1, SLC6A14, SLCO4A1,
SLPI, SMAD1, SMTN, SND1, SOBP, SORBS1, SOX11, SPATS2L, SST, STX1A, SYNM, TAOK3, TBL1X, TCAF1, TCEAL2, TES, TESC, TEX10, TFPI2, TFRC, TGFBI, TGM2, TIMM9, TMEM100, TMEM158,
TMEM176B, TMEM45A, TMOD1, TMPRSS3, TNC, TNFRSF12A, TSC22D1, TYRP1, UBE2H, UGT2B15, UGT2B17, UPP1, VCL, VEGFA, VPS4B, ZDHHC6, ZKSCAN1
